CGP-55845
Homo sapiens, Enrichr library LINCS L1000 Chem Pert Consensus Sigs

Set type: genes differentially expressed after treatment with a drug or compound
Resource: https://maayanlab.cloud/sigcom-lincs/#/Download

Up-regulated or higher (248):
ABHD5, ACSL1, ACTA2, ADD3, ADGRF5, ADM, AGL, AMD1, ANGPT2, ANK2, ANKRD46, ANO1, ANPEP, ANXA3, APOLD1, AQP4, ARHGAP6, ARHGDIB, ARPP19, AUTS2, BTBD1, C3AR1, C5AR1, CA12, CALM3,
CALR, CCDC86, CCNA2, CD34, CD93, CDC20, CDC42, CDKN3, CENPU, CHI3L2, CHPT1, CLC, CLEC5A, CNN3, COL15A1, COLEC12, COMMD8, COPS4, CSGALNACT1, CST1, CST4, CTR9, CXCL14, DIO2, DKK1,
DLC1, DLK1, DSC3, DSG1, DSG3, ENPP4, ENTPD3, EPN2, EVI2A, F3, FABP4, FABP5, FABP7, FCGR2A, FCGRT, FOXG1, FSCN1, FZD6, GABRB1, GALC, GALNT3, GALNT6, GIMAP6, GINS1, GINS2,
GJA1, GNAQ, GNG11, GPC3, GPX3, GRIA1, GRK5, GUCY1A1, HAT1, HBB, HERC5, HERC6, HEY1, HMGB2, HOPX, HSD11B2, HSDL2, HSPA2, ID1, ID3, IFIT1, IFIT2, IFIT3, IGFBP4, IGFBP5,
IL6ST, IQGAP2, ITPRID2, IVNS1ABP, KAT2B, KCNJ16, KCNJ2, KHDRBS3, KIF20A, KRT6B, LAMA4, LIMS1, LMO3, LOX, LPAR1, LSM5, LTF, LY6D, LY6H, LY75, LYL1, MANSC1, MARCKS, MARCKSL1, MBNL1,
MCM4, ME2, MECOM, MERTK, METAP2, METTL9, MGP, MMD, MRPL13, MT1M, MYBL1, MYL6B, NCOA4, NHERF1, NMI, NOP56, NPR3, NPY, NRGN, NSFL1C, NTRK2, OGFRL1, OXR1, PCDH9, PCLAF,
PCNA, PDE4B, PDE8B, PDZD8, PEX2, PF4, PHLPP1, PITX1, PLBD1, PLCE1, PLIN2, PLK1, PLLP, PLPPR4, PLVAP, PNMA2, POSTN, PPBP, PPP2R3C, PRKAR2B, PRKCQ, PRKDC, PROM1, PRSS3, PSMF1,
PTPRN2, PTX3, PXMP2, RACGAP1, RASSF2, RBM3, RBM34, RBP1, RCBTB2, RGCC, RGS1, RGS4, RNF128, RPA3, RPL26L1, RPS26, RRM1, S100A12, SAP30, SCO2, SCRG1, SDC2, SEC14L1, SERPINA1, SFRP1,
SIRT3, SLC11A1, SLC26A2, SLC39A8, SLC4A4, SLC7A7, SLN, SMAP1, SMS, SNRPB2, SNX5, SOBP, SP3, SPARCL1, SPINK5, SPRR1A, SPRR1B, SPRR3, SPRY2, STXBP2, STXBP6, SYNM, TAOK3, THBD, THBS4,
THOC7, TIMM17B, TIMM9, TMT1A, TNFAIP6, TNFSF10, TOMM20, TPPP3, TREM1, TRIB2, TSPAN5, TTN, TWIST1, TYMS, VAMP8, VPS28, VWF, WEE1, WIF1, XPNPEP1, ZBTB16, ZEB1, ZFP36L1

Down-regulated or lower (244):
ABCA8, ABCC10, ACADVL, ACD, ADH1B, AGO3, AKAP12, AKAP8L, AKR1B1, AKR1B10, AKR1C1, AKR1C2, AKR1C3, AKR7A2, AMIGO2, AMOTL2, ANKRD11, ANKRD6, AP3D1, APOD, AQP3, ARHGEF10, ASNS, ASPN, ASS1,
ATF4, ATP6V1D, BIK, BLVRA, C3, C7, C9, CALCA, CARD10, CASP2, CBS, CCL20, CCL5, CCN5, CCNL2, CD8A, CEMIP, CERS2, CES1, CFB, CFH, CFHR4, CHAC1, CHD1L, CHD7,
CHGB, CLU, CNN1, COL14A1, COL16A1, CPS1, CRP, CSRP1, CTH, CTSW, CX3CR1, CXCL5, CYP27B1, CYP2A6, CYP2C8, CYP4B1, DCLK1, DCN, DDIT3, DDIT4, DEPP1, DMTF1, DNAJB1, DPYSL3, DSE,
DSP, DUSP2, DUSP5, EIF5A, ELF3, EPB41L4B, ERMP1, ESR1, FBXL12, FDX1, FEZ1, FGF9, FGL1, FKBP2, FST, FTH1, G6PD, GAS1, GATA6, GDF15, GGA1, GLA, GLS2, GOLGA8A, GPR137B,
GRB14, GULP1, HLA-DQA1, HMG20B, HMOX1, HPGD, HSPA6, HYOU1, IER5, IFITM2, IFITM3, IL1A, IL6R, INA, INHBA, INHBE, INPP4A, INSM1, ITGA7, ITGB2, ITK, JCHAIN, JMJD6, KCND3, KDM6A,
KIF5C, KLC1, KLRK1, KYNU, L1CAM, LAMB3, LCN2, LGR5, LMOD1, LPCAT1, LPIN1, LRRC15, LSP1, LSS, LTB, LTBP3, LUM, MAN2A1, MFAP5, MICAL1, MICAL2, MKRN1, MTMR9, NCAM1, NDUFS7,
NEFH, NKG7, NPC1, NR0B1, NR4A2, NRCAM, NXN, OFD1, OGN, OGT, OPN3, ORC1, OSR2, PCCB, PCP4, PDGFRL, PDP1, PHLDA2, PIM1, PLAT, POLG2, PON1, PON3, PSAT1, PTGIS,
PUF60, QPCT, RABAC1, RARRES2, RELN, RHOF, RPL10, RRP12, RTN2, S100A8, SC5D, SCAF4, SEL1L3, SELENBP1, SEMA3B, SEMA3C, SEMA4C, SERPINA7, SETBP1, SFRP4, SHMT2, SIK1, SLC1A5, SLC30A1, SLC38A1,
SLC38A10, SLC3A2, SLC75A1, SLC7A1, SLC7A11, SLC7A5, SNX7, SOD1, SPINK2, SPR, SRC, SRD5A1, SREBF1, SRPX, ST6GAL1, STK10, STK26, TES, TFF3, THBS2, TM4SF4, TMEM147, TMEM176B, TNFAIP2, TNFAIP3,
TOX3, TPM2, TRAF5, TRAPPC3, TRIB3, TTC39A, TUBB2A, UBE3C, UGT2B15, UGT2B4, UPP1, USP9X, VAMP1, VCAM1, VNN1, WLS, XPO7, ZC3H12A, ZW10
